Organism: Homo sapiens
Source: Enrichr library LINCS L1000 Chem Pert
Set type: genes differentially expressed after treatment with a drug or compound
Resource: https://clue.io/

Up-regulated or higher (42):
ABAT AIM2 AKAP12 ALOX5 ANXA3 ANXA6 APOD AZGP1 CDKN1A CFD CHST15 CLU CSTA CYFIP2 DDIT4 EFHC1 EIF5A F12 FCGBP FHL1 FUT8 G0S2 IFI27 IFI6 ISG20
LCN2 MBNL2 MYO6 NGRN PCP4 PDZK1IP1 PLAAT3 PROM1 PRR7 REEP1 RNF128 S100P SCUBE2 TBC1D9 TMEM45A TOP1 TXNIP

Down-regulated or lower (33):
- BGN (biglycan)
- BIRC5 (baculoviral IAP repeat containing 5)
- CDK1 (cyclin dependent kinase 1)
- CDKN2C (cyclin dependent kinase inhibitor 2C)
- CHAC1 (ChaC glutathione specific gamma-glutamylcyclotransferase 1)
- CHL1 (cell adhesion molecule L1 like)
- COPS7A (COP9 signalosome subunit 7A)
- CTSW (cathepsin W)
- DLK1 (delta like non-canonical Notch ligand 1)
- DYRK3 (dual specificity tyrosine phosphorylation regulated kinase 3)
- EFEMP1 (EGF-like fibulin extracellular matrix protein 1)
- EIF4B (eukaryotic translation initiation factor 4B)
- F3 (coagulation factor III, tissue factor)
- FABP5 (fatty acid binding protein 5)
- GRWD1 (glutamate rich WD repeat containing 1)
- HSPA8 (heat shock protein family A (Hsp70) member 8)
- KCNN4 (potassium calcium-activated channel subfamily N member 4)
- KIF20A (kinesin family member 20A)
- MAPKAPK5 (MAPK activated protein kinase 5)
- NNMT (nicotinamide N-methyltransferase)
- PDLIM1 (PDZ and LIM domain 1)
- PTGER2 (prostaglandin E receptor 2)
- RFTN1 (raftlin, lipid raft linker 1)
- RPL38 (ribosomal protein L38)
- RPS11 (ribosomal protein S11)
- RPS21 (ribosomal protein S21)
- SFRP4 (secreted frizzled related protein 4)
- STMN1 (stathmin 1)
- TIMP3 (TIMP metallopeptidase inhibitor 3)
- TPI1 (triosephosphate isomerase 1)
- VCAM1 (vascular cell adhesion molecule 1)
- VGLL4 (vestigial like family member 4)
- YTHDF1 (YTH N6-methyladenosine RNA binding protein F1)

Gene set: LJP009 MCF7 24H-KI20227-10
